Gene list: Paclitaxel_LS 180
Species: Homo sapiens
Database: Harmonizome dataset Tahoe Therapeutics Tahoe 100M Perturbation Atlas
Description: Paclitaxel perturbation in LS 180 cell line (Tahoe Therapeutics)
Set type: drug perturbation
Association: gene-drug perturbation associations by differential expression of gene following drug perturbation
Measurement: gene expression by RNA-seq

Increased expression (100):
- SLC12A2 (solute carrier family 12 member 2)
- GPHN (gephyrin)
- MDM2 (MDM2 proto-oncogene)
- ITPR2 (inositol 1,4,5-trisphosphate receptor type 2)
- IARS1 (isoleucyl-tRNA synthetase 1)
- NEBL (nebulette)
- HSP90AB1 (heat shock protein 90 alpha family class B member 1)
- HSPA5 (heat shock protein family A (Hsp70) member 5)
- EEF2 (eukaryotic translation elongation factor 2)
- GFPT1 (glutamine--fructose-6-phosphate transaminase 1)
- ANKRD11 (ankyrin repeat domain 11)
- PCCA (propionyl-CoA carboxylase subunit alpha)
- HSPA8 (heat shock protein family A (Hsp70) member 8)
- EXT1 (exostosin glycosyltransferase 1)
- EIF3A (eukaryotic translation initiation factor 3 subunit A)
- SMCHD1 (structural maintenance of chromosomes flexible hinge domain containing 1)
- PHF3 (PHD finger protein 3)
- GOLGA4 (golgin A4)
- ASCC3 (activating signal cointegrator 1 complex subunit 3)
- TUBB4B (tubulin beta 4B class IVb)
- CCSER1 (coiled-coil serine rich protein 1)
- LURAP1L (leucine rich adaptor protein 1 like)
- PUM2 (pumilio RNA binding family member 2)
- ETS2 (ETS proto-oncogene 2, transcription factor)
- FOXP2 (forkhead box P2)
- CADPS2 (calcium dependent secretion activator 2)
- HSPD1 (heat shock protein family D (Hsp60) member 1)
- ZC3HAV1 (zinc finger CCCH-type containing, antiviral 1)
- ALCAM (activated leukocyte cell adhesion molecule)
- N4BP2L2 (NEDD4 binding protein 2 like 2)
- RBM39 (RNA binding motif protein 39)
- NCOA7 (nuclear receptor coactivator 7)
- EPRS1 (glutamyl-prolyl-tRNA synthetase 1)
- PSAT1 (phosphoserine aminotransferase 1)
- FNDC3A (fibronectin type III domain containing 3A)
- CANX (calnexin)
- TRIM2 (tripartite motif containing 2)
- FTH1 (ferritin heavy chain 1)
- CNOT1 (CCR4-NOT transcription complex subunit 1)
- WAC (WW domain containing adaptor with coiled-coil)
- HSPA9 (heat shock protein family A (Hsp70) member 9)
- DSCAM (DS cell adhesion molecule)
- JAK1 (Janus kinase 1)
- SIPA1L2 (signal induced proliferation associated 1 like 2)
- SAMD12 (sterile alpha motif domain containing 12)
- PIGR (polymeric immunoglobulin receptor)
- RAB3GAP1 (RAB3 GTPase activating protein catalytic subunit 1)
- ANKRD17 (ankyrin repeat domain 17)
- AEBP2 (AE binding protein 2)
- HSP90AA1 (heat shock protein 90 alpha family class A member 1)
- IFIT2 (interferon induced protein with tetratricopeptide repeats 2)
- GMDS (GDP-mannose 4,6-dehydratase)
- MLEC (malectin)
- OGA (O-GlcNAcase)
- PLCB1 (phospholipase C beta 1)
- ARL15 (ARF like GTPase 15)
- KMT2C (lysine methyltransferase 2C)
- CALR (calreticulin)
- LGR5 (leucine rich repeat containing G protein-coupled receptor 5)
- CEMIP2 (cell migration inducing hyaluronidase 2)
- MECOM (MDS1 and EVI1 complex locus)
- PAPOLA (poly(A) polymerase alpha)
- RPL4 (ribosomal protein L4)
- ZNRF3 (zinc and ring finger 3)
- EPB41 (erythrocyte membrane protein band 4.1)
- CAMKMT (calmodulin-lysine N-methyltransferase)
- CTBP2 (C-terminal binding protein 2)
- FOXP1 (forkhead box P1)
- FNIP1 (folliculin interacting protein 1)
- DNAJC3 (DnaJ heat shock protein family (Hsp40) member C3)
- AGAP1 (ArfGAP with GTPase domain, ankyrin repeat and PH domain 1)
- XPOT (exportin for tRNA)
- COG5 (component of oligomeric golgi complex 5)
- GARS1 (glycyl-tRNA synthetase 1)
- SNTB1 (syntrophin beta 1)
- TNFRSF10B (TNF receptor superfamily member 10b)
- TOX (thymocyte selection associated high mobility group box)
- HNRNPH1 (heterogeneous nuclear ribonucleoprotein H1)
- HNRNPC (heterogeneous nuclear ribonucleoprotein C)
- POF1B (POF1B actin binding protein)
- RPS2 (ribosomal protein S2)
- PTEN (phosphatase and tensin homolog)
- ADGRV1 (adhesion G protein-coupled receptor V1)
- SEL1L (SEL1L adaptor subunit of SYVN1 ubiquitin ligase)
- BRD2 (bromodomain containing 2)
- SMAD2 (SMAD family member 2)
- RAB1A (RAB1A, member RAS oncogene family)
- PIP5K1B (phosphatidylinositol-4-phosphate 5-kinase type 1 beta)
- ANKHD1 (ankyrin repeat and KH domain containing 1)
- SQSTM1 (sequestosome 1)
- CACNB2 (calcium voltage-gated channel auxiliary subunit beta 2)
- TPR (translocated promoter region, nuclear basket protein)
- NFKBIZ (NFKB inhibitor zeta)
- GOLGB1 (golgin B1)
- GULP1 (GULP PTB domain containing engulfment adaptor 1)
- ESRP1 (epithelial splicing regulatory protein 1)
- NPM1 (nucleophosmin 1)
- EEF1A1 (eukaryotic translation elongation factor 1 alpha 1)
- JMY (junction mediating and regulatory protein, p53 cofactor)
- RPS6KA5 (ribosomal protein S6 kinase A5)

Decreased expression (100):
- ASPH (aspartate beta-hydroxylase)
- FLNB (filamin B)
- NPSR1 (neuropeptide S receptor 1)
- TMSB10 (thymosin beta 10)
- EZR (ezrin)
- ANXA2 (annexin A2)
- GREB1L (GREB1 like retinoic acid receptor coactivator)
- PTMA (prothymosin alpha)
- MUC6 (mucin 6, oligomeric mucus/gel-forming (gene/pseudogene))
- ANTXR2 (ANTXR cell adhesion molecule 2)
- KRT18 (keratin 18)
- PITPNC1 (phosphatidylinositol transfer protein cytoplasmic 1)
- TPM4 (tropomyosin 4)
- ITGA2 (integrin subunit alpha 2)
- ITGA6 (integrin subunit alpha 6)
- GPRC5A (G protein-coupled receptor class C group 5 member A)
- GRIN2B (glutamate ionotropic receptor NMDA type subunit 2B)
- MUC5AC (mucin 5AC, oligomeric mucus/gel-forming)
- KRT8 (keratin 8)
- LMO7 (LIM domain 7)
- LAMA4 (laminin subunit alpha 4)
- S100A6 (S100 calcium binding protein A6)
- PSD3 (pleckstrin and Sec7 domain containing 3)
- CD55 (CD55 molecule (Cromer blood group))
- FAT1 (FAT atypical cadherin 1)
- ACTN4 (actinin alpha 4)
- ONECUT3 (one cut homeobox 3)
- ESYT2 (extended synaptotagmin 2)
- SERPINB1 (serpin family B member 1)
- CALB1 (calbindin 1)
- PHLDA1 (pleckstrin homology like domain family A member 1)
- ATP1B1 (ATPase Na+/K+ transporting subunit beta 1)
- ST3GAL1 (ST3 beta-galactoside alpha-2,3-sialyltransferase 1)
- TNS4 (tensin 4)
- CEMIP (cell migration inducing hyaluronidase 1)
- ACTG1 (actin gamma 1)
- RNF217 (ring finger protein 217)
- NDRG1 (N-myc downstream regulated 1)
- EMP1 (epithelial membrane protein 1)
- MAML2 (mastermind like transcriptional coactivator 2)
- KRT19 (keratin 19)
- S100A10 (S100 calcium binding protein A10)
- POTEF (POTE ankyrin domain family member F)
- FERMT1 (FERM domain containing kindlin 1)
- LGALS3 (galectin 3)
- MT2A (metallothionein 2A)
- SLC35F3 (solute carrier family 35 member F3)
- BAIAP2L1 (BAR/IMD domain containing adaptor protein 2 like 1)
- ITGB4 (integrin subunit beta 4)
- MUC17 (mucin 17, cell surface associated)
- DCBLD2 (discoidin, CUB and LCCL domain containing 2)
- EGFR (epidermal growth factor receptor)
- RALGPS2 (Ral GEF with PH domain and SH3 binding motif 2)
- PRSS3 (serine protease 3)
- LAMC2 (laminin subunit gamma 2)
- SLC2A1 (solute carrier family 2 member 1)
- FOS (Fos proto-oncogene, AP-1 transcription factor subunit)
- NALF1 (NALCN channel auxiliary factor 1)
- ITPRID2 (ITPR interacting domain containing 2)
- CDCP1 (CUB domain containing protein 1)
- NAB1 (NGFI-A binding protein 1)
- EHBP1 (EH domain binding protein 1)
- FOSL1 (FOS like 1, AP-1 transcription factor subunit)
- CEACAM5 (CEA cell adhesion molecule 5)
- ASAP2 (ArfGAP with SH3 domain, ankyrin repeat and PH domain 2)
- LRCH1 (leucine rich repeats and calponin homology domain containing 1)
- SVIL (supervillin)
- PTPRR (protein tyrosine phosphatase receptor type R)
- SH3D19 (SH3 domain containing 19)
- LMNA (lamin A/C)
- HMGA1 (high mobility group AT-hook 1)
- SOX4 (SRY-box transcription factor 4)
- TEAD1 (TEA domain transcription factor 1)
- LRRFIP1 (LRR binding FLII interacting protein 1)
- PPP3CA (protein phosphatase 3 catalytic subunit alpha)
- PGK1 (phosphoglycerate kinase 1)
- RAP1B (RAP1B, member of RAS oncogene family)
- GAPDH (glyceraldehyde-3-phosphate dehydrogenase)
- KLK10 (kallikrein related peptidase 10)
- AFF1 (ALF transcription elongation factor 1)
- F3 (coagulation factor III, tissue factor)
- AHNAK (AHNAK nucleoprotein)
- MPRIP (myosin phosphatase Rho interacting protein)
- RPS19 (ribosomal protein S19)
- MACF1 (microtubule actin crosslinking factor 1)
- EEPD1 (endonuclease/exonuclease/phosphatase family domain containing 1)
- DSPP (dentin sialophosphoprotein)
- KCNK1 (potassium two pore domain channel subfamily K member 1)
- DIAPH1 (diaphanous related formin 1)
- ANXA1 (annexin A1)
- PERP (p53 apoptosis effector related to PMP22)
- PKM (pyruvate kinase M1/2)
- RCOR1 (REST corepressor 1)
- TFF1 (trefoil factor 1)
- PPARG (peroxisome proliferator activated receptor gamma)
- RPS6 (ribosomal protein S6)
- H1-0 (H1.0 linker histone)
- GLS2 (glutaminase 2)
- SERPINE2 (serpin family E member 2)
- FUT8 (fucosyltransferase 8)
